Organism: Homo sapiens
Source: CM4AI KOLF21J CRISPRi Gene Perturbation Atlas, Harmonizome

Up-regulated genes (230):
ABCA6, ACKR1, ACSM4, ADRB1, AGTR1, AKR1B15, ANXA10, APOB, APOC4, APOLTP, ARHGEF5, ARID3C, ARL5C, ASXL2, ATG9A, ATP5MF, BDKRB1, BEST3, C1QL3, C1QL4, C1QTNF1, C7orf57, C8orf82, CALHM3, CASKIN2,
CBR1, CCDC154, CCDC159, CD163L1, CD22, CD3E, CDKN1B, CFAP45, CLEC9A, CLRN1, CPA3, CPPED1, CRYBB2, CRYBB3, CRYGD, CYB561D1, CYBB, CYP17A1, CYP27B1, CYP51A1, DCST1, DDIT4, DLK2, DNAJC5B, DNM3,
EBF4, EDF1, EDN1, EIF3F, EIF4B, ENPP3, ERVW-1, EXT1, F2, FAIM2, FAM186A, FAM240C, FCER1G, FCER2, FGB, FGF6, FSCN2, FUOM, G3BP2, GALNS, GALR2, GGH, GGN, GLOD5, GNAT3,
GOLGA8K, GPBAR1, GPR35, GREM1, GRM6, GYPB, H2AZ2, HBZ, HCRT, HCRTR2, HELB, HMGB4, HMGN2, HNF1B, HSPA4L, HTR1B, HTRA4, IGFL3, IL10RA, IL33, IL40, ITGB6, IZUMO1, KCNA1, KLK3,
KNG1, LBHD1, LCT, LPCAT1, LRRC37A, LRRC59, LRRC73, LVRN, LY6H, MAGEB2, MAPK11, MEOX1, MILR1, MITF, MR1, MSANTD5, MYH13, MYO1G, NDC80, NEIL2, NLRP1, NPC1L1, NRSN1, NUDC, NXT1,
ONECUT3, OOSP1, OR14J1, OR1C1, OR2AJ1, OR2S2, OR52A5, OR6B1, OR6J1, OR7C1, OR9Q1, OSGIN1, PA2G4, PABPC4L, PAGR1, PALMD, PCDHGA4, PCED1A, PDK4, PDLIM4, PGBD4, PGM2, PITX2, PLA2G12B, PLA2G4D,
PLG, PLIN1, PMCH, PNMA5, PODXL, PPFIA1, PPP1R14B, PPP1R14C, PPP1R42, PRG3, PRR4, PSAPL1, QRFP, RANBP10, RASSF6, RGR, RGS4, RGSL1, RHCE, RIIAD1, RIMBP3C, RIMS3, RMDN3, RNASE7, RPL18,
RPL31, RPP14, RSPH10B, RSPO3, S100A2, S100A7, SF3B6, SGF29, SLC13A2, SLC38A3, SLFN14, SMIM43, SMPD1, SNU13, SORD, SPDYE9, ST18, STARD5, STKLD1, STOML3, SYT5, TAF1C, TAGLN2, TBC1D28, TBCA,
TBPL2, TBX20, TEFM, TEX35, TM2D2, TMC8, TMCC3, TMEM106A, TMEM156, TMIGD1, TOP2B, TRIM50, TSPAN19, TTC22, TTLL6, TUBB, TXNL1, UCP3, UROC1, USB1, VIT, WDR87, WDR97, XCL2, YEATS4,
ZHX3, ZNF12, ZNF366, ZNF804B, ZRSR2

Silenced gene: MEA1
